Dapagliflozin_NCI-H2122
Homo sapiens, Harmonizome dataset Tahoe Therapeutics Tahoe 100M Perturbation Atlas

Dapagliflozin perturbation in NCI-H2122 cell line (Tahoe Therapeutics)

Set type: drug perturbation
Association: gene-drug perturbation associations by differential expression of gene following drug perturbation
Measurement: gene expression by RNA-seq

Increased expression (100):
- ATP2C2 (ATPase secretory pathway Ca2+ transporting 2)
- SLTM (SAFB like transcription modulator)
- PTMA (prothymosin alpha)
- RNF213 (ring finger protein 213)
- FTH1 (ferritin heavy chain 1)
- LAMA4 (laminin subunit alpha 4)
- ASPH (aspartate beta-hydroxylase)
- MCL1 (MCL1 apoptosis regulator, BCL2 family member)
- DNAJC15 (DnaJ heat shock protein family (Hsp40) member C15)
- SMYD3 (SET and MYND domain containing 3)
- DCBLD2 (discoidin, CUB and LCCL domain containing 2)
- EZR (ezrin)
- MYO1E (myosin IE)
- EGFR (epidermal growth factor receptor)
- NPM1 (nucleophosmin 1)
- YWHAZ (tyrosine 3-monooxygenase/tryptophan 5-monooxygenase activation protein zeta)
- DDX17 (DEAD-box helicase 17)
- PKM (pyruvate kinase M1/2)
- ERRFI1 (ERBB receptor feedback inhibitor 1)
- NFAT5 (nuclear factor of activated T cells 5)
- MYH9 (myosin heavy chain 9)
- BNIP3L (BCL2 interacting protein 3 like)
- CES1 (carboxylesterase 1)
- ERC1 (ELKS/RAB6-interacting/CAST family member 1)
- PLEC (plectin)
- EFNA5 (ephrin A5)
- TES (testin LIM domain protein)
- AFF1 (ALF transcription elongation factor 1)
- TMSB4X (thymosin beta 4 X-linked)
- HNRNPC (heterogeneous nuclear ribonucleoprotein C)
- HOOK2 (hook microtubule tethering protein 2)
- RAD51B (RAD51 paralog B)
- GPRC5A (G protein-coupled receptor class C group 5 member A)
- BRIP1 (BRCA1 interacting DNA helicase 1)
- ITGB1 (integrin subunit beta 1)
- AKAP13 (A-kinase anchoring protein 13)
- CEMIP (cell migration inducing hyaluronidase 1)
- FAM117B (family with sequence similarity 117 member B)
- VMP1 (vacuole membrane protein 1)
- BHLHE40 (basic helix-loop-helix family member e40)
- IQGAP1 (IQ motif containing GTPase activating protein 1)
- EPCAM (epithelial cell adhesion molecule)
- APP (amyloid beta precursor protein)
- XRCC5 (X-ray repair cross complementing 5)
- TNKS (tankyrase)
- TPM1 (tropomyosin 1)
- RIGI (RNA sensor RIG-I)
- TRA2A (transformer 2 alpha homolog)
- GNPDA1 (glucosamine-6-phosphate deaminase 1)
- DSCAM (DS cell adhesion molecule)
- ACTR3 (actin related protein 3)
- VCL (vinculin)
- TENM3 (teneurin transmembrane protein 3)
- EVI5 (ecotropic viral integration site 5)
- ALCAM (activated leukocyte cell adhesion molecule)
- JMJD1C (jumonji domain containing 1C)
- DLG1 (discs large MAGUK scaffold protein 1)
- LRBA (LPS responsive beige-like anchor protein)
- P4HA1 (prolyl 4-hydroxylase subunit alpha 1)
- CANX (calnexin)
- AP3B1 (adaptor related protein complex 3 subunit beta 1)
- SEC31A (SEC31 homolog A, COPII component)
- MTMR3 (myotubularin related protein 3)
- COG5 (component of oligomeric golgi complex 5)
- ANXA2 (annexin A2)
- IPO7 (importin 7)
- PABPC1 (poly(A) binding protein cytoplasmic 1)
- G3BP1 (G3BP stress granule assembly factor 1)
- CMIP (c-Maf inducing protein)
- IMMP2L (inner mitochondrial membrane peptidase subunit 2)
- HNRNPD (heterogeneous nuclear ribonucleoprotein D)
- EIF4G2 (eukaryotic translation initiation factor 4 gamma 2)
- SENP6 (SUMO specific peptidase 6)
- RABGEF1 (RAB guanine nucleotide exchange factor 1)
- MSI2 (musashi RNA binding protein 2)
- EHBP1 (EH domain binding protein 1)
- PPP1R15A (protein phosphatase 1 regulatory subunit 15A)
- MAP4K5 (mitogen-activated protein kinase kinase kinase kinase 5)
- RASA2 (RAS p21 protein activator 2)
- MEF2A (myocyte enhancer factor 2A)
- KMT2E (lysine methyltransferase 2E (inactive))
- NCOR1 (nuclear receptor corepressor 1)
- ZNF148 (zinc finger protein 148)
- FER (FER tyrosine kinase)
- FHIP1A (FHF complex subunit HOOK interacting protein 1A)
- EPS8 (EGFR pathway substrate 8, signaling adaptor)
- CAP1 (cyclase associated actin cytoskeleton regulatory protein 1)
- ZNF207 (zinc finger protein 207)
- ERC2 (ELKS/RAB6-interacting/CAST family member 2)
- SEC24A (SEC24 homolog A, COPII component)
- TLK1 (tousled like kinase 1)
- BRD2 (bromodomain containing 2)
- APBB2 (amyloid beta precursor protein binding family B member 2)
- QKI (QKI, KH domain containing RNA binding)
- PIK3C2A (phosphatidylinositol-4-phosphate 3-kinase catalytic subunit type 2 alpha)
- GBE1 (1,4-alpha-glucan branching enzyme 1)
- ANXA1 (annexin A1)
- ATRX (ATRX chromatin remodeler)
- PRKCA (protein kinase C alpha)
- ACTR2 (actin related protein 2)

Decreased expression (100):
- FN1 (fibronectin 1)
- HSP90AA1 (heat shock protein 90 alpha family class A member 1)
- MMAB (metabolism of cobalamin associated B)
- LMO7 (LIM domain 7)
- RPL35A (ribosomal protein L35a)
- VIM (vimentin)
- HSPA5 (heat shock protein family A (Hsp70) member 5)
- CEACAM5 (CEA cell adhesion molecule 5)
- NDRG1 (N-myc downstream regulated 1)
- PITPNC1 (phosphatidylinositol transfer protein cytoplasmic 1)
- IGFBP3 (insulin like growth factor binding protein 3)
- NR3C1 (nuclear receptor subfamily 3 group C member 1)
- KRT17 (keratin 17)
- FMNL2 (formin like 2)
- MAP4K4 (mitogen-activated protein kinase kinase kinase kinase 4)
- ITPR1 (inositol 1,4,5-trisphosphate receptor type 1)
- AKAP12 (A-kinase anchoring protein 12)
- PICALM (phosphatidylinositol binding clathrin assembly protein)
- CEACAM6 (CEA cell adhesion molecule 6)
- ABHD17C (abhydrolase domain containing 17C, depalmitoylase)
- UGCG (UDP-glucose ceramide glucosyltransferase)
- HSP90B1 (heat shock protein 90 beta family member 1)
- MMP1 (matrix metallopeptidase 1)
- SLC5A3 (solute carrier family 5 member 3)
- ATOSA (atos homolog A)
- CTNNA1 (catenin alpha 1)
- MGAT5 (alpha-1,6-mannosylglycoprotein 6-beta-N-acetylglucosaminyltransferase)
- IER3 (immediate early response 3)
- KATNBL1 (katanin regulatory subunit B1 like 1)
- MRPS6 (mitochondrial ribosomal protein S6)
- NAP1L1 (nucleosome assembly protein 1 like 1)
- BTG1 (BTG anti-proliferation factor 1)
- TXNRD1 (thioredoxin reductase 1)
- ZBTB20 (zinc finger and BTB domain containing 20)
- ANTXR2 (ANTXR cell adhesion molecule 2)
- HECTD1 (HECT domain E3 ubiquitin protein ligase 1)
- COPB1 (coat protein complex I subunit beta 1)
- GRB10 (growth factor receptor bound protein 10)
- UBC (ubiquitin C)
- TMEM165 (transmembrane protein 165)
- MTUS1 (microtubule associated scaffold protein 1)
- MBNL2 (muscleblind like splicing regulator 2)
- ROBO2 (roundabout guidance receptor 2)
- ZFAND3 (zinc finger AN1-type containing 3)
- NALF1 (NALCN channel auxiliary factor 1)
- WSB1 (WD repeat and SOCS box containing 1)
- MCTP2 (multiple C2 and transmembrane domain containing 2)
- SFTPA2 (surfactant protein A2)
- CD44 (CD44 molecule (IN blood group))
- ASAP1 (ArfGAP with SH3 domain, ankyrin repeat and PH domain 1)
- NHSL1 (NHS like 1)
- RAD21 (RAD21 cohesin complex component)
- PAG1 (phosphoprotein membrane anchor with glycosphingolipid microdomains 1)
- RAB10 (RAB10, member RAS oncogene family)
- RPS6KA3 (ribosomal protein S6 kinase A3)
- NACA (nascent polypeptide associated complex subunit alpha)
- EPS15 (epidermal growth factor receptor pathway substrate 15)
- SP100 (SP100 nuclear body protein)
- KDM6A (lysine demethylase 6A)
- CDK19 (cyclin dependent kinase 19)
- CHD4 (chromodomain helicase DNA binding protein 4)
- GNB1 (G protein subunit beta 1)
- NAP1L4 (nucleosome assembly protein 1 like 4)
- CD55 (CD55 molecule (Cromer blood group))
- RACK1 (receptor for activated C kinase 1)
- PMAIP1 (phorbol-12-myristate-13-acetate-induced protein 1)
- FAM13A (family with sequence similarity 13 member A)
- SEMA3C (semaphorin 3C)
- SMURF1 (SMAD specific E3 ubiquitin protein ligase 1)
- TMOD3 (tropomodulin 3)
- PAN3 (poly(A) specific ribonuclease subunit PAN3)
- ZMYND8 (zinc finger MYND-type containing 8)
- HLA-B (major histocompatibility complex, class I, B)
- RPL26 (ribosomal protein L26)
- INHBA (inhibin subunit beta A)
- EXT1 (exostosin glycosyltransferase 1)
- CSNK1E (casein kinase 1 epsilon)
- ZSWIM6 (zinc finger SWIM-type containing 6)
- AGAP1 (ArfGAP with GTPase domain, ankyrin repeat and PH domain 1)
- SPDYA (speedy/RINGO cell cycle regulator family member A)
- MDGA2 (MAM domain containing glycosylphosphatidylinositol anchor 2)
- RPS21 (ribosomal protein S21)
- PCNX1 (pecanex 1)
- MINDY2 (MINDY lysine 48 deubiquitinase 2)
- STAG2 (STAG2 cohesin complex component)
- RALA (RAS like proto-oncogene A)
- ARFGEF3 (ARFGEF family member 3)
- PDIA6 (protein disulfide isomerase family A member 6)
- ROBO1 (roundabout guidance receptor 1)
- ADM (adrenomedullin)
- STAT3 (signal transducer and activator of transcription 3)
- PNRC1 (proline rich nuclear receptor coactivator 1)
- RPL8 (ribosomal protein L8)
- NAMPT (nicotinamide phosphoribosyltransferase)
- HDLBP (high density lipoprotein binding protein)
- PDSS2 (decaprenyl diphosphate synthase subunit 2)
- YTHDC1 (YTH N6-methyladenosine RNA binding protein C1)
- LSM14A (LSM14A mRNA processing body assembly factor)
- CLTC (clathrin heavy chain)
- PALM2AKAP2 (PALM2 and AKAP2 fusion)
